CRCGN016_MCF10A.TP53.M_24H:O13
Homo sapiens, Harmonizome dataset Carcinogenome Chemical Perturbation Carcinogenicity Signatures

progesterone 96.62 um perturbation at 24 h in MCF10A.TP53.M (Carcinogenome)

Set type: small molecule perturbation
Association: gene-small molecule perturbation associations by differential expression of gene following small molecule perturbation
Measurement: gene expression by L1000 assay

Increased expression (1000):
PCK2 CTSL GLRX TXNRD1 HMOX1 CCDC92 DNAJB2 IL1B SQSTM1 ALAS1 CHAC1 LRP10 PROS1 FHL2 CALCOCO1 NUCB2 RAP1GAP BNIP3L RSF1 RAB11FIP2 RELB HMGA2 ITGB5 EDEM1 ST6GALNAC2
COPG1 FOXO4 LGMN FAT1 TIMP2 GARS1 IGF2R MLLT11 PRAF2 UGDH ACLY OXSR1 ABHD4 MINDY1 PHGDH DUSP14 ABCF1 ABCG1 PLAU CARMIL1 H2AC6 RAB31 BHLHE40 ADGRG1 ARL4D
RALA PGPEP1 FIG4 STAMBP SLC16A4 ZSCAN16 EIF4G3 ARHGEF2 CACFD1 SLC6A9 TRIB1 SYNGAP1 CARS1 RBM41 ORAI3 NFKBIE BIRC7 MTHFD2 DUSP4 IL4R CTF1 FLOT1 AAMDC UVRAG BEST1
MLPH CCPG1 BICRAL STIMATE PDZD7 PPP2R5B WARS1 USH1C PMAIP1 ABHD6 RNF103 TOX3 CD244 KIF21B AVPI1 INSL4 FYN KIF3A SYNRG ATP1B1 WNT11 MUC13 ACSBG2 LCK PAOX
GPX2 CXCL2 TERF2IP SLC7A11 RING1 ITFG1 GRAP2 WDR7 RRAGB C2CD2 ACBD4 GTPBP2 GK LPGAT1 P4HA2 STXBP1 KCNJ12 MCC DKKL1 ENPP1 PSAT1 PGLYRP4 UBQLN2 CDSN RRAS
GRB10 KDM6B TMEM59 WIPI1 ABCB6 ALOXE3 STX4 CABYR TSKU TRMT1L ADGRD2 AMACR CA6 RB1CC1 SYT1 DOCK5 TTBK2 TRIB3 ARID5B ADGRE5 SLC2A6 SELENBP1 SLC30A1 PROP1 EP300
MAF LITAF CPLANE2 LDOC1 TECPR2 GSE1 MARCHF3 ULK1 CLBA1 SLC22A3 FAM8A1 ATP2B1 KCTD17 S100A4 LARP6 WDR44 MINDY3 CDYL TCP11L1 TMEM53 PCYT1B KIFC3 COLQ PPT2 CYP24A1
FMOD JARID2 NIT1 AGR2 CST4 GDPD3 KRT9 HHIPL2 ANKRD11 KDM5A VSIG2 YPEL1 KIAA1614 CDIPT PRKG2 TTC17 TPSD1 BBX FAXDC2 PARP3 STAT2 MAP7 TUFT1 EMSY CAPN5
INPPL1 MAPK8IP1 C2CD3 KIF13B GABARAPL1 FARP2 BPTF AMHR2 P2RY6 SPG11 TM4SF20 QSOX1 BNC2 TFAP2A UBE2L6 VCY1B GABRB3 GLYAT PLA2G6 RNF170 VEGFC LRP6 SERPINB7 MMP1 DECR1
CST2 XPOT GSAP UBQLN3 AMIGO2 EVX1 KLHDC2 PTPN6 CREB3L2 KCTD5 TSG101 PBXIP1 MS4A5 PPME1 DNAI4 MYO7A MOSPD1 KCNK1 LGR5 PIK3C3 TRIM36 INHBE FKBP6 HDAC4 PGK2
GCC2 WDTC1 IGFBP1 RASSF9 PHF24 PLXDC2 SMR3A LPXN ZNF124 CIRSR HEG1 AKAP4 ASNS FGG PTP4A3 DDA1 TDP2 IFI6 ACRV1 CLPX CSDC2 YIPF3 ANKH FGFR4 AARS1
TSBP1 CDCP1 DEGS1 ARSA GALNT15 JMJD1C STX1A APOL1 ATP2B4 CLDN9 ATOSB NTS RAB6B HCN2 HIF1A ADAM9 APBB1 GJC2 NOD2 KAT2B SH2D2A DNASE1L2 IQSEC2 YPEL5 PRH1-TAS2R14
ACTL7B SMCP RAP2A AOC1 SLC2A1 CEP104 TP53TG5 SYNC PLEKHO2 NALF2 IL22RA1 ABCA1 PIGU PZP CEACAM6 TCP11 GRIN2C ZNF688 EPB41L3 AXL DNAL4 MED13 NRIP2 SHCBP1L OPTN
PTGDR2 SIRT1 ADAMTS5 BSDC1 TFF3 SLC27A3 ACOT13 GNL1 NR3C1 MICAL2 WNT7B TMC7 SLC22A7 HERC1 TMEM106B SECISBP2 COL21A1 SOCS6 CATSPERH ROGDI LMX1B TYR DAB2 SPATA31A3 CCDC90B
KISS1 VPS9D1 MINPP1 HECTD4 SCN9A GZMH PTGIS SLC22A13 TDRKH TSPY2 F7 LMAN1L VPS13B TNP1 NUPR1 ATP2C1 PIK3C2B WNT3 MROH7 SPDEF WIPF1 GSG1 SNX27 VPS13C PSG4
BDKRB2 ZNRF4 CYBB BCL2L13 VAMP1 ATP11B ZBTB39 CERK NEUROG3 SREK1IP1 PSTPIP1 IDUA S1PR2 PLA2R1 ABCC1 TSPO2 WIPI2 B3GALT4 SRC WFS1 ELL PSEN2 PRSS2 USP47 TLR6
ZCCHC8 MORN1 ALX3 EML3 UNC13A CST1 ZSCAN26 KIR3DL2 STK38 RPAP2 MFSD6 BCOR OR2F1 ITGAL SBDS IRF9 PFKFB4 NOCT MEGF8 MAPRE3 DHRS1 CHRD SMPD3 CYP2W1 CCR1
TSC1 NT5M TGM5 B3GALT5 MMP24OS RAP2B CFB PLAG1 KCNJ3 DCAF4 PDE1B LOC128125814 PTPRS GMPR NKG7 SEMA7A CCS APOBEC1 MPPED1 SLC2A10 CD300A SYT13 TBX5 NUMA1 CDK19
SLC17A5 PLSCR1 VAV1 ATG2B PLAUR NRBF2 IFT20 TRIM16 CXCR4 GUCY2C GLI2 PLCB1 ADM2 VRTN TLE6 MAG MTSS1 LOXL1 BTN2A2 PLEKHG3 GRAMD4 SERINC5 VEZT PHF21A B4GALT4
GFRA4 GATA6 H2BC5 MMP27 OSGIN1 IFT88 BDKRB1 RNF208 PSORS1C1 SARS1 KCNQ4 OR10H3 CNTNAP2 TM9SF2 ZBTB22 ZSCAN9 HPGDS PARM1 CPLX3 SIL1 UBR2 NPAS2 GID4 TSNAXIP1 MUC3B
FOXA2 PEX5L CX3CR1 CSRNP2 PER2 DDX4 SYTL3 ADAM2 PI4K2A CRISP2 ADAMTS7 CORO1A RABGEF1 SLC25A4 CHRNE MYO1F HGD ITGAV ARHGAP22 SMIM29 PSG3 MTMR11 GHRH GAL3ST4 PYCARD
IKZF3 TMEM45A SKIC2 KIAA0930 IRS4 KRT33B PHACTR1 PACC1 TMEM74B ZNF609 TULP2 TSPAN31 ZNF280B NEDD4 AKR1C3 ABCB9 PTPN4 DENND5B KLHL27 SERINC3 TMEM144 ASCL3 DHX32 SSTR5 TPPP
MARF1 GALT SARAF COL7A1 KIR3DL3 ADCY7 DAZL KCNJ9 TPD52L2 CNNM2 FETUB CPLANE1 CEACAM5 CALCA GABARAPL2 ST3GAL1 VWA5A TMC5 ALOX12B AKAP3 LXN PLCH2 TTC28 IFT54 PRM2
MEX3C SERPINI1 LCE2B FUZ DUSP5 AMPD3 RCVRN PLA2G7 SCCPDH SIGLEC6 YIPF1 THSD4 TRIM8 MISP MOG KIFAP3 RNF123 CAPN9 SLC16A2 PHF7 SYN3 ZNF536 TMCC1 ANXA9 NCF2
DOCK1 LNX1 TNFRSF21 MILR1 PCYOX1 GOLGB1 PLCB4 TTLL1 FGF9 SLAMF7 RHBDF1 BCL2L14 PEDS1 ETV5 MAU2 KIF5A RPS6KA6 PTPRD RBBP5 FSTL4 VPS54 OSBP2 SECISBP2L POF1B ICAM4
SETBP1 AOAH ROM1 NR5A1 SCN2B HSD17B14 GSDMB LY6G6C CEMIP2 LTBP1 GUCA2B BMP8B STRN3 CCDC30 TMEM40 DBN1 NPPA RBP3 MYH9 ZIC4 SCN10A ZCCHC24 MIDEAS DNAH17 ADCYAP1R1
CD101 SPATA20 ITPR3 RAB4B GABRD OBP2A ASAP3 RAB26 SPSB1 FEM1C GJA3 TM7SF2 SNED1 PPARD SLC35A1 SLC29A3 CFAP44 MAP4K3 CYTH3 ABCC2 CD8B EXOC2 CRX H1-1 TAL1
INPP4B GJB4 CYTH1 MLLT3 SH3PXD2A REXO2 GLT8D2 SCO2 PLEKHS1 MSRA GDF5 NXF3 MAP9 IER3 SEPTIN5 GEMIN8 RBFOX2 CAPN3 KRTAP2-3 MACO1 PRX SLC13A4 PLCD1 NDST2 CLUL1
TMCC2 SLC67A1 ATP7A CDK5RAP3 CAB39L CEACAM4 GABRA5 MPIG6B HIVEP1 HLCS KDM7A OR7A10 IL1RAPL1 PPM1H SLC26A1 CLIP4 CYP39A1 PLXNC1 TUBAL3 PRELP PLEK THEMIS2 TSKS PODNL1 ATP12A
RNLS SLC39A2 TBL2 LGALS8 CLDN4 MELTF CATSPERB ZNF280D OVOL3 SLC1A4 CDPF1 GTF2IRD2B GIPR CD55 ULBP1 TCF15 SSTR3 SUPT3H NPTN CPNE7 DRD5 OR10H1 LMF1 SPINT2 CST8
ARG2 FFAR2 FAM114A1 ZNF764 LRRN2 HSD17B3 RAB3GAP1 PAX4 KLF4 RABAC1 PINK1 CIITA TANC2 STX8 LAX1 N4BP3 PNKP CLCN3 AMN LRRC8D GAPDHS TAX1BP1 CDK13 ACBD3 AVIL
GPR68 FOLH1 CAMTA2 HCK PHF20L1 CMTR1 THBS3 VEGFA DNAI7 SHFL ZMYM2 RSAD2 SPMAP2 VPS41 KCNJ10 GAL3ST1 PLEC PSG7 RDH8 UCN MTM1 FUT8 PKP1 PDCD1LG2 ELAVL3
RNF43 SPOCK1 SH3BP4 NR1I2 F2RL2 ODAD2 GMEB1 AFF3 PHLDA3 CABP5 ATP2A3 LRCH1 CYSLTR2 CAND2 DRD1 SRD5A2 OSBPL2 GSTA3 CLMN DHX16 POLI SCRN1 ADAM18 SLC45A2 SRPK3
SNPH NFATC1 MAMLD1 GRIN2A RAB27B HNRNPC UNC5B PPP1R11 TESPA1 FGA SMR3B AMH NCOR1 GPR137B SBSPON MICAL3 PTGS1 DLX4 FAM110A SYNPO2 ADAP2 ALOX5 SIK2 GNB3 CYP26A1
TMEM212 KEL CYP4F12 TICAM1 IRF1 CSNK1E PSEN1 NKX3-1 BAMBI PRMT8 DTX3 KLC3 PSG11 ARHGAP44 TUG1 ALG8 NEU3 FCER1G DXO HKDC1 PCDHA10 SEMA3C PLA2G2F WDR11 CETN1
PSG5 OXCT2 COMP COL11A1 AP4E1 GDPD5 PLEKHF1 GJB1 ZCWPW1 TCHH EPS15 HAAO PPFIA2 CYP2C19 KLF13 BRSK2 LILRB5 PDGFA NCDN LRRK1 POLR2M ZAP70 STK38L KLRC3 MYO1A
TGFB1I1 ARHGAP25 KLRD1 NPFFR1 NR0B1 CALHM2 CDON CLCN7 CTSF E2F5 TRIM62 P4HA1 FRMD1 PPP1R12B DNALI1 BRD2 FKBP9 FGB TTC21B HECA KCNAB3 ITGAM SPIN2A CD160 FGL1
DRC11 EFR3B GFPT2 TREH CBARP EPHB6 IFI35 ANKRD40CL SLC25A20 RBMY1J WDR48 DIAPH2 TMPRSS5 ACVR2B CUL7 ZIC3 RBKS TBC1D19 DOCK3 LOC124906280 BRDT NPHP1 TBX21 TBX4 SPOCK3
CACNA1B PSPN IGFBP3 LPO SLCO3A1 RAX TMPRSS15 USP6NL TRPV6 JCAD MAGEA8 SOX9 TCP10L CIBAR1 FAM168A RDH14 LOC124905743 LY6G6F-LY6G6D KLF1 ABHD8 SLC2A4 ARFRP1 RHOF CPQ KIR2DL5A
MYLIP HDAC11 FRMPD1 INPP5J SPIN2B LHPP MMAB BMP15 DNASE2B DNAH3 SOX3 H2BC12 ITGA2B HYAL4 CYLC2 GBX1 WNT2B MAP1LC3B CCDC106 RCBTB2 KLRC1 IRS1 APOL5 OR1A1 SERGEF

Decreased expression (873):
PCNA, UBE2C, CDC20, FABP5, PLK1, CDK1, CCNB2, NUP85, STMN1, GINS2, MYBL2, CCNB1, POLE2, MCM3, PSRC1, CCNA2, KIF14, SUV39H1, BIRC5, CDC45, KIF20A, AURKB, SPC25, NUSAP1, ASF1B,
CDCA3, TK1, TACC3, TOP2A, MAD2L1, NCAPH, FOXM1, FEN1, DCK, CD320, FANCI, RFC2, CDCA8, HJURP, KIF4A, NCAPG2, HAT1, KIF18B, CDK4, ASPM, PSMG1, KIF11, NUP93, DLGAP5, POLA2,
PARP2, CENPA, CDC6, GINS1, UBR7, HADH, MCM6, PRC1, CENPN, DEPDC1, HMMR, OIP5, TTK, MCM7, CCNF, CHEK1, OXCT1, MCM5, MELK, RFC3, MCM10, HOXA5, AURKA, DTL, DTYMK,
TRMT5, ZWINT, PRPF4, LBR, POLE3, RACGAP1, BRCA1, LMNB1, ATAD2, KIFC1, ITGAE, PARP1, ATP6V0B, FIRRM, TROAP, TRIP13, HMGB2, SDHB, CKS1B, DSCC1, TPX2, TUBB6, H2AX, AXIN1, SPAG5,
MCM4, SNRPF, EZH2, EXO1, EXOSC8, CEP55, HSPD1, YKT6, CDT1, NEIL3, DONSON, MRPL12, HSPE1, VBP1, RRM1, SHCBP1, NDC1, SNRPA, ORC6, DSN1, NEK2, DNM1L, FPGS, HMGN2, RFC4,
CENPU, C1QBP, CHAF1B, VRK1, SRSF2, TSC22D3, SMC4, G3BP1, HMGN1, BORA, PIMREG, PBK, CYCS, KIF15, TIPIN, CENPM, MRPS2, SNRPE, CCT8, SNRPA1, FKBP5, SRMS, RRM2, DNMT1, SPDL1,
TFDP1, UQCR10, BLM, IARS2, RNPS1, NDC80, POLK, PAFAH1B3, UNG, NSDHL, CKS2, POLR1G, MKI67, HAUS7, PARPBP, NPM3, MIS18A, DHFR, RAD51AP1, NUP37, SNRNP25, DBF4, IMP4, KIF18A, ARPP19,
HSD17B10, USP1, NEMP1, CENPI, NME1, GEMIN2, TNIP1, GRWD1, LSM6, MRPS16, KRT14, ATP5MC3, CLN6, WDR12, TDP1, ADI1, POLD1, LSM3, NHP2, MSH2, PCLAF, TRIM28, UCHL5, FXN, CDKN3,
POLR2I, PGAM4, CDCA4, CHAF1A, TUBA1B, LDHD, SNRPG, NOP16, MRTO4, TBC1D10C, NELFCD, CSE1L, RPP30, NOLC1, LRIG1, RNASE7, CENPX, ZBTB16, BCS1L, RBM14-RBM4, SNRPD2, PFAS, HACD3, DDX39A, COQ2,
MTHFD1, FBXO5, DDIT4, CBX3, STIL, UBE2S, CENPE, ITGB3BP, BARD1, ADISSP, KIF23, H2AZ1, PRPF19, LSM5, ADRB2, RMI1, ACOD1, SLC25A10, PYDC1, PDSS1, GTSE1, CCT6A, GINS3, GPN3, TMPO,
ZWILCH, RUVBL1, CHCHD2, TCOF1, MRPS7, CDC25C, PSMD6, CCT3, CDK7, NUP107, AUNIP, DKC1, PLK4, OXA1L, PTTG1, CDC7, EMC8, RPA3, SIVA1, RAB33B, HNRNPM, GYS1, NCAPD3, POLR3K, RPIA,
TUBA1C, SLBP, SNRPB, ISOC2, JPT1, TMEM109, GPS1, NOP56, HNRNPA2B1, ANP32E, ALG5, CHEK2, PA2G4, ARL6IP1, GFUS, RBBP8, RBL1, SREK1, MT2A, PUF60, FN3KRP, CSTF2, DNAJC9, MRPS27, MRPL39,
PSME3, FBL, NUP62, RFWD3, MRPL23, UBIAD1, PTGES3, NOL8, CNOT9, DNTTIP2, FAM111A, PPIH, PRCC, ARHGDIA, ILF2, RCC1, TEX10, LOC102724594, IPO4, COX5A, MT1X, NCAPG, PTMA, SHMT1, CTDNEP1,
IRAK1, KANSL2, DUS1L, GNPDA1, ELAC2, PMPCA, TUBB4B, UTP6, MRPL3, WDR77, GMNN, TRA2B, CLEC11A, BANF1, TRAP1, SRSF3, TIMM10, USP39, DAZAP1, CS, IFRD2, IMPDH2, NELFB, MDH1, NASP,
CKAP2, RFC5, DNAJB1, NAT10, DNA2, MED28, SAE1, DLAT, SS18L2, PSMA3, G6PC3, H1-10, SPTLC1, ERCC6L, PRMT1, NXT1, GCSH, SLC39A1, ANAPC1, CCNC, ABCE1, PPP1R13L, WDHD1, TMEM97, NUDT15,
NME2, CACYBP, COASY, CIRBP, TSPAN4, SSBP1, ZDHHC6, NCAPD2, GGH, ATP5F1D, RAN, CCT4, ZNF207, HAUS4, TIMM23, RUVBL2, AHCY, ANP32B, PPP6C, BAG3, HMGB1, SLIRP, SKA1, DUT, HNRNPF,
DCXR, MTCH2, HNRNPAB, EXOSC10, NAA10, MRPS35, ECHDC1, KPNA2, KNTC1, FANCG, TMSB10, WTAP, POLE, CAPN15, CBFB, RAD51, BID, CDC25B, CMC2, RAB5C, SF3A2, WRAP53, KARS1, TIMELESS, MRPL17,
CBR3, RECQL4, PHB2, WASF3, GOLT1B, SCML1, ATP5PF, MRPL42, DCTPP1, TUBG1, NOL11, DCPS, TMX1, EXOSC9, PSME2, DDB2, PPP2R3C, DARS2, GABPA, HYAL2, SYBU, NUP205, TARBP1, TEAD4, POLR1E,
NT5DC2, POLR2K, PSMC3IP, SMPD4, XRCC6, BZW2, ACOT9, CDC23, ARHGAP11A, SLC2A8, CDC25A, ARPC5L, MCMBP, NSD2, NPLOC4, XPO1, YARS2, LSM7, NDFIP1, GTF2A2, TUFM, RPP25, FASN, NDUFB11, BUB1B,
JMJD6, CCT5, MCTS1, PCCB, MCUR1, SEC61A1, OGFOD1, ALG6, DNAJC15, WBP11, RNF4, NLRP2B, PRMT5, KIF22, PPA1, NUP43, LOC112694756, SH3D19, BUB1, RPL39L, PRR15L, SMARCD2, CCT7, LSM8, TLCD3A,
EBNA1BP2, NPR2, APRT, DEK, PAICS, ETFB, AK8, UXT, HARS1, NDUFS3, PPP1CA, LSM4, NPM1, ATP5MC1, ERH, RPLP0, INTS12, DPH2, SMYD2, POLA1, RBMX, MRPL58, RBM23, LPL, EIF4A3,
PER1, AKR7A2, RARS1, TCERG1, POLR2D, POLR2L, POP5, MEX3D, HNRNPK, SF3B3, BLMH, ANXA2, NUP133, HSD17B7, GNL3, NUP54, MAP3K6, WDR76, IKZF5, CLPP, XRCC5, FASTKD3, SINHCAF, TMEM204, ENTR1,
PSME1, FBXO17, CISD1, APEX1, AP1S1, RRAS2, TATDN2, STOML2, ARHGDIB, TP53RK, ELAVL1, PAXIP1, COQ3, APH1A, NOC2L, SYNM, NLE1, RAB5IF, CCNE2, COTL1, ERAP2, YAF2, YEATS4, MED21, PUM3,
ENO1, MRPL11, ATP5PO, TKT, MPZL1, GAR1, RAD23B, MRPL35, MZT2B, MRPL16, CCT2, GTPBP3, MZT2A, ORC3, PMF1-BGLAP, LSM2, ARPC3, S100A8, CD81, GEMIN4, POP7, GTPBP8, SLC25A5, POLR2H, SPPL2A,
URM1, GRPEL1, SF3A3, TAF1D, TBP, POLR2G, CNN2, NAE1, DDX46, TUBA1A, NUDT1, UTP20, SERBP1, PMS1, FAU, RAB25, WDR74, SMAGP, TOMM20, SAP30BP, FUS, RALY, PIK3R1, HSPB1, GTF2H4,
PSMB3, SLC7A6, SLC25A40, GPSM2, ID3, CHRNA5, EIF3I, ARMC7, TAF15, RBM42, CDK2, ZNF274, ARPC5, ENOPH1, PSMB1, PFN1, E2F1, C2CD5, RPS2, SLC25A2, RPS26, RAD54L, TIMM8A, AGPAT5, AP2S1,
MRPS34, HNRNPUL1, TMEM38B, DLST, SRSF7, SNRPD3, APOO, LINS1, AP2M1, RPS9, TBC1D10B, CEP43, SRPRB, ESPL1, SNUPN, HRAS, PUS7L, DDX50, OXSM, UBC, DDX54, ENY2, MT1E, BRIX1, HSD17B12,
TRAPPC4, NDUFAB1, MSMO1, NDUFB6, BCAP31, HNRNPR, RPL27A, NUDC, MRPL15, OAZ1, LAS1L, TXNL4B, SRSF10, GNAI2, SLC2A4RG, MOCS2, SLC1A3, INSIG1, TBC1D1, ARFIP2, TRAIP, NUFIP1, SZRD1, TUBA3E, RPL35,
PSMD14, GALP, MPC1, CSRP2, EN1, PES1, SLC25A3, RPN1, PABPC4, PUS1, EIF3K, PSMD8, ATOX1, NLRP4, SEC61B, DHRS7B, SNX5, HNRNPD, CENPF, SRRD, PPP1R14B, HNRNPDL, MRPL4, ARF5, ZMYM1,
LAMTOR3, BIRC3, PHB1, IDI1, CALR, SF3B5, RYR1, BTG3, NAP1L4, PTPRK, TRIP10, MT1H, LAGE3, MCRS1, TUBA4A, RAD51C, ZNF106, RBM10, SSR2, GPHN, GUF1, TMA7, E2F8, SLC25A46, THOP1,
TIMM13, HSPBP1, PTDSS1, TEFM, TXNDC9, PEBP1, DEXI, PRDX4, BCLAF1, PRPF31, ATP5PB, TMEM208, SDAD1, EXOSC4, DDX11, RPL39, MARCHF5, COMMD1, RPS5, AK6, PSMG2, SELENOT, ATP5F1E, LBHD1, DNAJC5,
ABCF3, EXOSC5, EMD, RPL12, STARD7, NIP7, UBE2NL, SSRP1, SAP30, NDUFB2, RPS27A, WASF2, PPM1G, PNO1, FRAT2, TMEM33, DNAJC7, PTCD3, TMEM243, RPS23, DFFB, EXOC5, SUPT16H, QARS1, RPS18,
NUP160, SCAP, AIMP1, SDF2L1, PMCH, CENPS-CORT, TIRAP, CSTF1, VPS4A, UBE2N, RIC8A, BICD2, CPNE3, RPS15A, MRPS17, PNPO, MYL12B, CMTM6, CA2, GRB14, DHX15, NETO2, HOXC6, NHERF1, POLR1A,
MRPL37, SF3B4, KIF20B, ANAPC5, RPS3A, PRKD3, HNRNPA3, GTPBP6, CSK, RPS17, RPS10, HIPK3, TYMS, TOR3A, MRPL18, PSMD5, MYCBP, DCTN4, TP53, MED24, BZW1, RPL26L1, ERAL1, EIF4A1, KRT5,
PSMC6, SDHC, CLUH, JADE2, COX6B1, TAF9, NDUFA9, PRPS2, RAD54B, TEDC2, PPRC1, UMPS, RECQL, RABEPK, CCNH, PSMD3, EEF1A1, DPAGT1, RUSC1, POLG2, MIS12, BRCC3, NTAQ1
